Set: FCER1A
Species: Homo sapiens
Database: Harmonizome dataset LINCS L1000 CMAP CRISPR Knockout Consensus Signatures
Description: Fc fragment of IgE, high affinity I, receptor for; alpha polypeptide. The immunoglobulin epsilon receptor (IgE receptor) is the initiator of the allergic response. When two or more high-affinity IgE receptors are brought together by allergen-bound IgE molecules, mediators such as histamine that are responsible for allergy symptoms are released. This receptor is comprised of an alpha subunit, a beta subunit, and two gamma subunits. The protein encoded by this gene represents the alpha subunit. [provided by RefSeq, Aug 2011] (NCBI Entrez Gene Database, 2205)
Link: https://ncbi.nlm.nih.gov/gene/2205
Set type: gene perturbation
Association: gene-gene associations by differential expression of gene A following perturbation of gene B
Measurement: gene expression by L1000 assay

Increased expression (249):
STC2, G0S2, DHRS2, GNAS, ALOX5, TACSTD2, DDIT3, CHAC1, ATF3, SERPINB2, KRT19, SLC7A8, ARG2, CRABP2, SPINK1, YBX3, C2CD5, S100A2, SLC2A3, TRIB3, COL6A2, PPP1R15A, E2F2, GSTM3, PPL,
CFB, AZGP1, EGR1, PLAAT3, ASNS, HSPA1A, PLBD1, MMP7, FGG, CRISP3, TPPP3, SPON2, PCP4, LEF1, H1-0, MID1IP1, JUNB, NPTX2, PEG10, HSPB8, KRT13, ASPN, SERPINA1, EGFL6, COL15A1,
CYP4B1, KRT17, ARHGAP29, CRCT1, RGCC, HMGCS1, COL11A1, MXRA5, RGS16, PLA1A, UTP14A, KRT23, IRS2, KRT5, INHBB, PENK, COL6A1, HSPA6, BEX4, TPSAB1, LRRFIP1, CD40, MMP11, PMAIP1, KLK10,
WBP11, AMOTL2, SCUBE2, PKD1P1, PLK2, CSRP2, ZNF165, OLFML2B, THBS2, KLK5, CD55, EIF1AY, TMPRSS4, DUSP5, RPS4Y1, VTCN1, REEP1, BEX1, PTPN13, IGFBP5, CXCL8, NUPR1, FGFR2, TMEM45A, HSPB1,
FKBP4, XBP1, PPP1R3C, PDZK1IP1, COL5A2, SLC19A2, PLEKHA5, RAB13, CST6, NEAT1, HSPH1, MOSPD1, RNF167, DDR2, TSC22D2, COCH, ZNF395, RYBP, MCM2, STC1, SLC7A7, NMU, FMOD, KRT15, GJA1,
MAGEA3, ANKRD11, PLVAP, IL1RN, MEIS2, RGS3, MLF2, NPIPA1, TSPYL5, KLHL41, BMP2, SLCO4A1, CDKN1A, ABAT, DOCK9, INHBA, ETS1, ZFP36L1, CNN3, HK2, FGFR3, ATF4, MNT, CHIC2, MNDA,
WASF1, CDKN2A, RBPMS, BLNK, GARS1, KRT14, NIBAN1, RAB25, PLP2, NR4A1, FAM110B, SARS1, TRAPPC3, KRT18, PDE10A, GSTA1, F13A1, HLA-DQA1, GEM, ARMCX3, SPINT1, SERPINB7, GADD45B, PGF, IFITM3,
TCEAL9, PDE1A, STK26, KDM5D, YARS1, CFD, COMP, CALML3, BRD4, FRS2, MYBPC2, TBL1X, BTG1, RTN2, TULP3, MKNK2, ITGAM, ATP5F1E, HIC2, GAB2, PPP4R1, APOB, CDH1, CCP110, ZNF43,
SERPINH1, HSPA4L, GABARAPL1, DKK1, GADD45A, APOLD1, TM4SF4, ANGPT2, TBX3, RRAD, C1R, CLDN1, MAGOH, INHBE, KLF2, FAM117A, SEZ6L2, H2BC5, BANP, HBP1, HMOX1, TPST2, MGRN1, MRPL40, TAX1BP1,
MFAP4, TSPO, PFKM, MMP2, STX4, ZNF91, GUCY1A1, ALB, ACTA1, FOXF2, KCNJ8, IL6, CRISPLD2, WDR19, OLFML3, TPBG, MYBPC1, CCNB1IP1, ANO1, NOP2, FN1, PXDN, EDNRA, SNAI2

Decreased expression (250):
CCNB1, AKR1C3, AKR1C2, SLC27A2, MARCKS, SLC26A2, CEACAM5, AKR1C1, TXNDC9, PCNA, THBS1, S100B, GMDS, XPO7, ADAM28, AKR1B10, ABCG2, DNASE1L3, SATB2, ADAMDEC1, CXCL14, SLC39A8, SORL1, TUBB2A, CD58,
PIP5K1B, SERPINB6, DDX11, CLCA1, ABLIM1, NQO1, ABCA8, RARRES1, RCAN1, LGALS13, SLC15A2, ADH1C, FABP1, NQO2, KRT20, SMC1A, HMGB3, CCNB2, PLA2G2A, MUC2, SKIC8, F3, PTGER4, MDFIC, AOC1,
DCUN1D4, FAM3C, SRGN, XK, MATN2, HCLS1, ASRGL1, PCK1, NPR3, ALDH5A1, ARID4B, F2RL1, PCTP, TFEC, SOSTDC1, ADH1B, UGT2B17, CTSC, ZG16, PMP2, PLK1, PRR5L, ENDOD1, RPP40, ADORA2B,
EPHB2, RPS6KA1, TIMP4, SERPINE2, CLDN8, GBA3, GPX2, TRIM22, ITM2A, CDH17, ATP10B, ARPC5, SLC47A1, ID4, ECI2, LAPTM4B, TBC1D4, BPHL, DAPK1, LPCAT1, CLU, LRRC19, BMP6, SPON1, NCAN,
TSPAN13, VDAC1, MREG, SRI, PLEKHF2, F2R, OXTR, HPGD, OTULINL, DHRS9, EMX2, NNMT, PLP1, TFPI, SPINK2, GPA33, AKAP12, ENPP2, FSCN1, GCLM, TOX3, PDE4D, TMEM168, PTPRZ1, ATP8B4,
MS4A12, MUC16, APOC2, TTC38, NEBL, LXN, TOMM20, AKR1B1, ABCB1, TCIM, CD48, RNASET2, CYFIP1, ACE2, WWTR1, PRKCA, BAALC, PCYOX1, IL6R, SOX10, TRIM2, PLAT, MMP12, IGF1, SYT1,
CD59, NAAA, TOR1A, PADI2, TSLIG3A, STOM, SLC26A3, CD38, CMAHP, KCNN4, PYGB, HBB, ANPEP, HIP1, EAF2, TSPAN8, RBM3, SDHAF3, FCGBP, XIC, CCNA2, GALNT10, GCNT3, PTTG1, ADORA3,
GCLC, DHFR, TRIB2, SELENOP, KYNU, SRPX, GDPD5, ASH2L, CLCA4, PEX11B, TFCP2L1, ELP1, C7, NR1I2, LCP2, CCRL2, NAT1, IGSF6, AKAP7, SULT1B1, RHOA, BAMBI, SCRG1, ZNF589, ST6GAL1,
CEACAM6, PRKDC, SRP72, SLCO1B3, BIRC5, TRIM36, CLCN3, HPRT1, RGS10, ASF1B, NME1, AQP8, MED22, BATF3, CSF2RB, PLS1, VPS28, HSD11B2, SEMA5A, NEDD9, FYB1, PCLAF, SNAP25, ADAM19, SNRNP25,
CIAPIN1, LIG1, CCL19, CEL, TEFM, ACTA2, PITRM1, IQGAP2, ABHD2, ERAP2, CEACAM1, SLC35A3, TSNAX, ADGRE1, ASF1A, LY86, DOCK10, ACTR3, BZW2, ENC1, PALLD, NDRG2, FAXDC2, SASH3, TNFRSF17
